Organism: Homo sapiens
Source: Harmonizome dataset NIBR DRUG-seq U2OS MoA Box Gene Expression Profiles
Set type: drug perturbation
Association: gene-drug perturbation associations by differential expression of gene following drug perturbation
Measurement: gene expression by RNA-seq

Increased expression (374):
MMP1, MMP9, ATP6V0B, SIGLEC15, KISS1, TIMP1, PSMD2, TGM2, HRNR, MT2A, ID3, ESM1, TNIP1, CTSB, SPHK1, SELENOM, UPP1, IL32, SLC25A37, TM4SF1, FOXD1, TMEM132A, MFSD2B, ARPC1B, EFHD2,
MMP3, SSR3, SDC4, TIE1, PLAUR, RANGAP1, SPRR2D, AUP1, CXCL8, SAA2, CTSS, PFN1, SYTL3, ID1, LAMC2, CSNK2B, ITPA, FN1, CXCL3, PPIF, GSTO1, ROBO4, FKBP1A, SNU13, FXYD5,
ATP5MC1, IL4I1, PLEC, TRAF1, SPNS1, EXOSC4, CTPS1, ARHGAP22, NFKBIE, LINC02762, NFKBIA, ZNHIT1, CD63, CLEC11A, SERPINA1, TMEM208, SOD2, IFITM3, ITGB5, CD59, TMEM205, AMDHD2, KCNMA1, BOP1, MAP2K3,
SCG5, ZNRD2, NME1, MMP10, TSPAN4, BIK, MRPL41, AGTRAP, EIF4EBP1, MRPS34, ETV4, PPP1R18, ADRM1, CCL3, HMGA1, CD44, RHOC, PHC2, PRR9, TOMM34, SSR4, RNASEK, RELB, SCAMP3, SDF2L1,
ASL, CSNK1E, PSMG3, COL22A1, IPO4, AADAC, PSMB7, CDC37, MRPL52, PI3, LSM7, FHOD1, CIB1, CSF2, ARPC4-TTLL3, MVP, PES1, DCTPP1, CAPN2, TSPO, IER3, ISG20, GADD45GIP1, DDX41, FAU,
NUDC, TIMM13, TMEM158, EIF5AL1, ANTXR2, PLPP2, UBA52, OTOS, IL24, VGF, NDUFV1, GRINA, PLAU, IL1A, TMEM147, PFDN2, NEDD4L, HGS, G0S2, IDH3G, FOSL1, PPY, TTC9B, PPIB, TPM2,
VPS25, GUK1, SHC1, MAFF, VEGFC, WDR46, SEC61A1, AP2S1, NOP16, BCAP31, GRAMD1B, SNRPB, NTMT1, BIRC3, SQSTM1, GPATCH4, PRELID1, RHOF, EBNA1BP2, RHOG, DMAC1, WDR54, DRC4, KIFC3, FKBP1C,
OLAH, RFTN1, SHISA5, NPDC1, TPST1, MCRIP1, ELOVL1, WWC1, SEMA7A, DDX56, NFKB2, ALPL, NDUFAF8, DHX37, ADGRE1, TFPT, FGF5, UROD, CCND3, MYEOV, DPM2, IMP4, MTLN, CLMB, POLRMT,
TMBIM6, ARMC6, BOLA2B, ATAD3A, ZNF740, VPS28, MAPKAPK3, NDUFA11, UBB, SLC22A1, CASP4, CYB5R1, PSMB5, GCNA, ITGA2, EEF1AKMT4, EIF3C, EMG1, DNMBP, FAM50A, TUFM, SRMS, HLA-A, M6PR, SLAMF9,
ESRRA, VSTM1, EIF6, RPS5, MRPL12, AVPI1, ASB1, RAC2, TTLL12, QSOX1, CD82, CENPX, RPL22L1, FIS1, ERVK3-1, CCT6A, AREG, ITGA5, LPXN, TM4SF19, FASTKD4, PLXNA1, CLTA, LYPLA2, NHP2,
RPLP2, PSMC3, PSMB3, DUSP5, SYNGR2, SLC25A19, LAMB3, GAPDH, SLC52A2, TPGS1, MICOS13, ENG, DOCK4, OSBP2, TWNK, PPAN-P2RY11, RBM42, ATP1A4, RGL2, ATP5F1D, GPR176, GMFG, CD22, PPP1R15A, LAMA1,
PIH1D2, MT3, SLC25A21, RNASEH2A, LETM2, RNF145, MAP7D1, RUVBL2, ACOX2, GLRX, SMAGP, TPD52L2, PLA2G4C, IKBKE, MBOAT7, SRPX, ERCC2, UBC, AEBP1, DDX49, C3, ANXA6, ATOX1, BIRC2, TRIM27,
SLCO4A1, B3GAT3, NPM3, RPS15, BUD23, UCK2, RSL1D1, IL7R, NDUFS7, ZNF593, SUPT5H, SERPINB8, CUL1, KRT34, ETV5, MYDGF, ABHD14A-ACY1, BEX2, TIMM50, CLIC1, ST3GAL4, KRTAP2-3, FAHD2A, QTRT2, PTX3,
RBM19, ATAD3B, EIF3G, KATNB1, PRDX5, GRWD1, CLTB, HSPA1A, NOMO1, FAM174C, MFGE8, PDLIM4, UQCR11, PSME2, FTSJ3, HSPA8, PODXL, MAX, ARFRP1, AGO2, LTB, RRP1B, SF3B5, POMGNT1, WDR74,
TMX2, NAA10, SH3BGRL3, SBSN, CD40, TMEM109, LOC112694756, PLXNA2, ZC3H12A, BMP2, TUBA1C, PHB2, MGLL, CORO7-PAM16, GPANK1, FSTL3, DVL1, VEPH1, APRT, COL13A1, PLEKHF1, YRDC, TNFAIP3, FBXL15

Decreased expression (582):
KRT17 TMSB4X CRYAB TPM1 MDK S100A10 PCLO PDLIM1 CPA4 SSC4D CLU FHL2 HAPLN1 COL1A1 CALB2 KRT80 DYSF BMP4 CXCL14 TAGLN SPARC ALOX5 GSN REXO2 IGFBP5
TMEM37 MARCKSL1 HSPB1 AP1M2 FXYD6-FXYD2 EDN2 KRT8 LOXL4 TK1 GADD45B TNNI3 GSTM4 LOXL1 MAGED1 LMCD1 GNAS CRABP2 C1orf198 TNNT1 FOXS1 RNF187 SOX4 MN1 CBX1 RAB11FIP4
SNAPC1 TNNT2 DKK3 LYPD1 ADGRG1 HCFC1R1 NDST1 DNAJB2 METRNL RHOB WNT6 AKIP1 RAP2B ACKR3 CNN1 ERG28 SMIM29 PALM RHOBTB3 SLC12A7 C19orf33 PFDN1 FDXR KRT75 SMPDL3B
JUND CNN3 SELENOW UCP2 F2R CLDN4 UBL4A PHGDH COL16A1 RAB7B RAB11FIP1 C1QL1 MISP TPT1 GLIPR2 PMEPA1 IMPA2 GXYLT2 TUBB2B EDIL3 ZNF395 TRIM16 NXN TINAGL1 TENT5B
CD70 MINDY4 MYL9 DCBLD1 PDLIM2 GLS2 FSTL1 DDAH2 CCDC3 STMN1 FTL WBP1L NME4 GALNT17 TYMS TP53I11 ARVCF PARD6G APLP1 TXNRD2 MAPK8IP1 TCF7L1 MSMO1 MMP24 SYNGR3
CDKN3 SERPINE1 ELAVL1 FADS2 GPX1 NUPR1 ASH2L PXMP2 VAMP5 CDK2AP1 NDN NINJ1 CXXC5 CDC42EP3 SDC2 MXD3 ECH1 RAB15 ALDH3B1 MUSK ARPIN-AP3S2 TMEM98 CYFIP2 PIMREG LAMA5
SYNPO EEF1A1 MCAM GAS6 GP6 DDB2 AMPH EPB41L1 SLC29A4 TAGLN2 LGMN RPS27L HOXC13 S100PBP NF2 GAMT C5orf46 VEGFB FKBP9 PEBP1 CDKN1C SOCS1 CAVIN1 RAB32 COL5A1
PDXK LRRN1 FOXO6 PCLAF TCTA MAB21L4 EPHB2 NES MPP7 LRRC37B TADA3 RACGAP1 YPEL5 NPPB SERPINH1 NECTIN4 SEMA3B MAGED2 TRIOBP HSD17B14 PRMT2 IFI30 SYNGR1 CACFD1 ANXA10
CDC25B C1QTNF2 TMEM45A SDR39U1 ASPHD2 HSD17B4 DIRAS1 FOXN3 KRT10 WNT11 ADI1 RAB26 KREMEN2 EIF3L MAGEA12 CTSV ZNF467 HADH SMYD2 CLPTM1L TCEA2 NUCKS1 SAC3D1 ABL1 PRKCA
ZKSCAN5 RBP1 INKA2 CAV2 BCAM SDC1 ALDH4A1 SNRPN BMP7 DHCR7 SCD ANXA8L1 LARP6 GNAL RPS18 EPHB3 NOTCH3 RTN4R PKIB DCHS1 JUP KIAA1671 CSTB RASGRP2 NCK2
ARF5 KLC3 PRR36 SERINC2 SLC22A17 OLFML3 PRAME RPL12 SERPING1 CDPF1 TMEM200C OSBPL10 SUMO2 TUFT1 TMEM14A UBE2G2 DYNC1LI2 NFIB C1QTNF12 RPL13A GTF2A2 METAP1 RPL5 CLIC3 L1CAM
BTG2 SERTAD4 CALD1 COMMD2 ADD1 NIPSNAP1 WDR70 HRCT1 RTL8C TUBB2A EMID1 SGCE GSTZ1 LRRN2 DOK7 PGM1 GLO1 SLC25A1 LHPP UNC13D JPH3 PPP2R5D FTH1 TBC1D31 VTI1B
SGCB EEF1D SCX SPIRE2 CDK2AP2 IDH2 TRO MPND GPC1 LMBR1 CDCA8 TIMP3 TNPO3 MAF GALT ERH DHRS2 PLK2 NBEAL1 FLCN ZNF821 PNMA2 CBX2 CYTH3 SH3D19
SESN3 GPC6 SYTL1 PDLIM7 EEF1A2 ARL6IP1 TUBB PKP2 FDFT1 BOD1 RPL23A FTSJ1 TIA1 ELFN2 STEAP3 POMZP3 SSBP2 CYP26B1 METTL5 MFAP2 GABARAP PLEKHO1 LIMK1 PAFAH1B3 BMPR2
VBP1 BIRC5 RPL32 MAP1B TGFB2 SLC6A9 ENAH SH3BP5 PCSK7 COL18A1 CRIP2 PTOV1 MTUS1 PLCE1 MBTPS1 GPT2 LSM14B LFNG YWHAH ASS1 TNS3 PHACTR4 RIC1 RPS6 RPL34
CARD10 BNIP3L SMCO4 RNF41 CKAP2 YWHAZ TNS1 PSRC1 SMOX CYB5A LSG1 MBOAT2 SCARA3 TUBA3C NPFFR2 BRD3 LPCAT3 SEPTIN11 ACTR1B PCBP4 RARRES2 RPS19 PINK1 IRS1 RBM3
RTKN MRFAP1 RIPOR2 ERBB2 PIANP SDK1 TIMELESS MYRF PIF1 CNPY4 GABBR2 HNRNPA0 HNRNPR UBXN2A C8orf82 SPOP RPS3A NONO EIF2AK1 MEIS3 GLYAT TIAM2 TFG CDIP1 KRT16
KIF3C ADGRB2 PCSK1N KLF13 MICALL1 ACADM CASP9 CGRRF1 NAP1L1 RNF115 PHLDA3 NIPSNAP2 WBP1 NREP SPCS2 NABP2 ST3GAL5 CDCA7L ZNF503 GPC4 SKA2 UBE2E3 COMTD1 FNDC4 ZMYM3
PIDD1 CBFA2T2 WWP2 ZNF79 USO1 CREB3L1 HNRNPA1 ZBED11 CHRAC1 FBXO7 NMU MANBA PRIM1 RCOR3 NAXE ZBTB5 NAA60 GINS2 PIP5K1C CDC25C TBC1D14 NACC1 KIAA0930 DTYMK USP22
TRAFD1 CGB3 ASTN2 ADAR PTK2 EHD2 PET117 HNRNPK FSCN1 MFNG SLC44A2 NPTXR AHNAK2 FAM13B ALPP ARHGEF10 CRYBG2 FKBP1B DYNLL2 MOB1A DUSP8 AGGF1 C11orf24 NAIF1 GCFC2
MCM3 BIRC6 YBX2 KHDRBS1 ZMIZ1 TRIM44 SYNRG NEFL KIF4A CHKA TCP11L1 XAGE1A TEAD2 RPL3 SELENOH MAPK7 NUTF2 EVL DTNB SHC2 SEPTIN3 WASF1 PCBP2 NPPC PWWP3A
ZNF627 TLE2 SMAD5 ARHGEF39 CADM3 ATF4 C6orf15 ESD DMKN ZSCAN2 BCL7B PPDPF LIMS2 CDKN2C NCAPG ZNF248 ZIM3 HIBADH LACTB TNFSF9 EPHB6 CPA5 RPL7A RPS4X YBX3
SRSF1 ZDHHC4 RDH10 DDX52 PALM3 ARCN1 RASL10B ERP29 CD99 CLIC4 RBBP8 PBX1 DPYSL3 OSBPL9 IGFBP6 TPX2 C11orf71 WTAP FRMD5 TMEM176A NSG1 PRAG1 RCAN2 PTPN21 CRMP1
SNX21 ANAPC11 ARHGAP11A LGI2 MRPL11 GUCY1A2 CCNI

Gene set: BA-39-HG26_10uM
Dose=10uM, Methoxsalen, Cytochrome P450 CYP1A2 Inhibitors;DNA-Damaging Drugs targeting CYP1A2 (Novartis, 4114)
Link: https://pubchem.ncbi.nlm.nih.gov/compound/4114
